LJP005 A549 24H-barasertib-0.37
Homo sapiens, Enrichr library LINCS L1000 Chem Pert

Set type: genes differentially expressed after treatment with a drug or compound
Resource: https://clue.io/

Up-regulated or higher (27):
- ALB (albumin)
- AMIGO2 (adhesion molecule with Ig like domain 2)
- C6orf62 (chromosome 6 open reading frame 62)
- CADM1 (cell adhesion molecule 1)
- CASP8 (caspase 8)
- CDKN1A (cyclin dependent kinase inhibitor 1A)
- CES1 (carboxylesterase 1)
- CX3CL1 (C-X3-C motif chemokine ligand 1)
- DUSP1 (dual specificity phosphatase 1)
- EAPP (E2F associated phosphoprotein)
- FAS (Fas cell surface death receptor)
- FOS (Fos proto-oncogene, AP-1 transcription factor subunit)
- GSTM3 (glutathione S-transferase mu 3)
- HPGD (15-hydroxyprostaglandin dehydrogenase)
- KCNMA1 (potassium calcium-activated channel subfamily M alpha 1)
- MAGED2 (MAGE family member D2)
- ORAI3 (ORAI calcium release-activated calcium modulator 3)
- PDGFC (platelet derived growth factor C)
- PLEKHM1 (pleckstrin homology and RUN domain containing M1)
- SESN1 (sestrin 1)
- SGSH (N-sulfoglucosamine sulfohydrolase)
- SSBP2 (single stranded DNA binding protein 2)
- SULT1A1 (sulfotransferase family 1A member 1)
- TMT1A (thiol methyltransferase 1A)
- TRAM2 (translocation associated membrane protein 2)
- TRIM2 (tripartite motif containing 2)
- XIST (X inactive specific transcript)

Down-regulated or lower (24):
- ADH1B (alcohol dehydrogenase 1B (class I), beta polypeptide)
- ADRB2 (adrenoceptor beta 2)
- C7 (complement C7)
- CCNF (cyclin F)
- CCP110 (centriolar coiled-coil protein 110)
- CDC25A (cell division cycle 25A)
- CDH1 (cadherin 1)
- CDH3 (cadherin 3)
- CRISP3 (cysteine rich secretory protein 3)
- DDX3Y (DEAD-box helicase 3 Y-linked)
- EIF1AY (eukaryotic translation initiation factor 1A Y-linked)
- FBLN1 (fibulin 1)
- GINS2 (GINS complex subunit 2)
- HLA-DRA (major histocompatibility complex, class II, DR alpha)
- HSPH1 (heat shock protein family H (Hsp110) member 1)
- KDM5D (lysine demethylase 5D)
- KHDRBS3 (KH RNA binding domain containing, signal transduction associated 3)
- LYN (LYN proto-oncogene, Src family tyrosine kinase)
- NR2F1 (nuclear receptor subfamily 2 group F member 1)
- RARRES1 (retinoic acid receptor responder 1)
- SFRP4 (secreted frizzled related protein 4)
- TCF4 (transcription factor 4)
- TCL1A (TCL1 family AKT coactivator A)
- TSPAN8 (tetraspanin 8)
